Organism: Homo sapiens
Source: Enrichr library LINCS L1000 Chem Pert
Set type: genes differentially expressed after treatment with a drug or compound
Resource: https://clue.io/

Up-regulated or higher (13):
WDR26, FAM131B, ERG28, BBIP1, ABCC2, GADD45B, CIB2, C6orf62, CD47, CCDC40, ASAP3, CCDC33, CYP2A7

Down-regulated or lower (11):
- AAK1 (AP2 associated kinase 1)
- ABCA1 (ATP binding cassette subfamily A member 1)
- ARHGEF17 (Rho guanine nucleotide exchange factor 17)
- BHMT2 (betaine--homocysteine S-methyltransferase 2)
- CSGALNACT2 (chondroitin sulfate N-acetylgalactosaminyltransferase 2)
- DCAF11 (DDB1 and CUL4 associated factor 11)
- EEF1A2 (eukaryotic translation elongation factor 1 alpha 2)
- ID3 (inhibitor of DNA binding 3)
- ID4 (inhibitor of DNA binding 4)
- INVS (inversin)
- ITGA10 (integrin subunit alpha 10)

Gene set: CPC010 VCAP 24H-BRD-A01973626-10.0
